# CXORF21

Organism: Homo sapiens
Source: Enrichr library LINCS L1000 CRISPR KO Consensus Sigs
Set type: genes differentially expressed after knockdown, knockout, mutation or overexpression of the named gene
Resource: https://maayanlab.cloud/sigcom-lincs/#/Download

Up-regulated or higher (247):
ACSL1, ACTB, ACTN1, ADAM19, ADAT1, ADGRE1, AIM2, AKAP12, AKAP8L, AKIRIN1, AKT3, ALCAM, ALDH1A3, AMPD3, AP1S2, ARG1, ATP6V1D, BANK1, BASP1, BCAS3, BCL2, BCL2A1, BEX3, BIRC3, CALML5,
CAPNS1, CCL5, CCN3, CCR7, CD19, CD27, CD48, CD79A, CD79B, CD8A, CDC34, CDH3, CHFR, CHI3L2, CITED2, CKAP4, CNN2, COCH, COG7, COL4A6, COTL1, CPA4, CRABP1, CRCT1, CRK,
CST7, CSTA, CTSH, CXCL12, CXCL13, DCAF16, DEFB4A, DENND2D, DHTKD1, DLK1, DSTYK, ECHDC2, EEF1A2, EIF3I, EIF5A, ERP29, F12, FCMR, FHIT, FHOD3, FLNA, FMO1, FMO2, FPGS, FSD1,
GABRP, GAL, GLS, GLTP, GPR18, GPR65, GPX3, GSAP, GSDME, GSTP1, GTPBP8, GYPC, GZMA, GZMK, HACD1, HMGCS1, HSPB1, IER2, IKBKE, IL32, IL7R, IRS2, ISG20L2, ITGA3, ITK,
JADE1, JCHAIN, KCNJ16, KIF3B, KPNA6, KPNB1, KRT14, KRT15, KRT7, KRT81, KYNU, LBH, LCK, LCN2, LITAF, LMOD1, LTB, LTF, LY6D, LY9, LYN, MAGEA3, MAGEA6, MAP3K3, MARF1,
MED6, MKNK2, MLXIP, MMP7, MPHOSPH8, MS4A1, MSL2, MTMR14, MYO1C, NEFH, NES, NFIC, NKG7, NME6, NOC3L, NR2F2, OGFOD1, OGFRL1, OXTR, P2RX5, P3H2, P4HA2, P4HB, PACSIN3, PAX5,
PDLIM7, PDZK1IP1, PHACTR4, PIGB, PIK3C3, PIK3CD, PIM2, PLBD1, PLIN3, POU2AF1, PPID, PRF1, PRKCQ, PRMT1, PRSS21, PSAP, QRSL1, RBM3, RBM38, RCN1, REL, RFC2, RHOB, RHOF, RIOK3,
RRAGD, RRM1, RSL1D1, S100A12, S100A7, SEMA3C, SERPINB3, SERPINB4, SERPINB7, SERPINE2, SFRP1, SHOX2, SLC16A1, SLC25A37, SLC4A1, SLC5A6, SMARCD2, SOAT1, SOCS1, SOX10, SPRR2B, SRD5A1, STAT3, SVIL, SYNGR2,
TACC1, TARP, TCN1, TFAP2C, TGFA, TGFB1I1, TGM2, TLE4, TLK2, TMEM131L, TMEM158, TMEM268, TMEM45A, TNFAIP2, TNFAIP3, TNFAIP8, TNFRSF9, TNFSF10, TP63, TRIB2, TRIM14, TRIM16, TRIP6, TSPYL5, TTF1,
TUBB6, TUBD1, TXLNA, TYR, TYRP1, UBB, UBE2M, USP14, VLDLR, WASHC4, WDR45, WSB2, YTHDF1, ZKSCAN1, ZMAT3, ZNF185, ZNF394, ZNF426, ZNF430, ZNF512B, ZNF652, ZNF91

Down-regulated or lower (243):
C1QTNF3, TSPAN13, TMEM47, MTUS1, SAP30, SYBU, TNFAIP6, MUC2, GPX2, ACAT2, SLC26A3, ACYP2, TCP1, MSX1, AGR2, TMEM70, CPE, RGCC, COMP, TMPRSS3, ESRP1, VPS28, CBX1, CLIC5, LUM,
PRSS3, ANGPT2, SLC1A1, LRRC17, PLAAT3, LRIG1, PLA2G2A, APOLD1, METTL5, TXN, ASPN, BAALC, ATG3, KIAA0040, PCDH17, GNAS, AKR1C3, REG3A, RAMP1, PKP2, HTRA1, EPCAM, ZDHHC11, MECOM, KRT20,
NEK3, SNRPG, ADIRF, XBP1, NDUFB6, NUDT9, S100A14, MYO5C, ISG15, DDX39A, PCBP1, ID2, GPR37, NECTIN3, IFIT1, PAPSS1, HMGB1, TSPAN7, SPARC, AREG, SCNN1A, PTPRD, SPTSSA, TSPAN8, PCK1,
FCGBP, AGTR1, EEF1E1, DNAJC12, PSD3, LPAR1, SDC2, IFITM1, SERINC5, ERG, TDP2, MERTK, CLDN7, ZG16, MYO1D, CRYZ, F2RL1, CASP7, TM4SF1, CD99, MEP1A, GOLIM4, EFHD1, STEAP1, UGT2B15,
ASRGL1, TMEM100, MAN1A1, IL1R1, PCNA, NT5E, ASF1A, SPON1, ELOC, CLDND1, PAN2, CHMP2B, ITGA6, MISP, ENPP1, MRPL18, CPT1A, CDH17, E2F3, AGAP1, REG1B, VIL1, PLSCR4, SATB2, SORL1,
RAB40B, ST18, FABP1, SCD5, EMP1, APOD, FGFR3, MAP7, PTGS2, DOCK4, PPA1, SPINK1, GLUL, MPC1, WDR7, TXNL4A, ADGRF5, ST6GAL1, TMEM126B, LEFTY1, ABCD3, BGN, TWSG1, PCSK1, CXADR,
COL3A1, LGALS4, ACSL5, SELENOP, SOX9, MPZL2, BTG3, TSPAN12, SST, MUC4, RCN2, POLE2, RNASE1, GIPC2, SLC20A1, SRGN, CCND2, GPA33, CDH1, TSPAN3, PPP3CA, PEG3, RAPGEF5, DACH1, ACKR3,
NAT2, SPARCL1, NBPF10, IFI44, COL5A2, EVI2A, COLEC12, IFI6, CD9, FRZB, DOCK9, TFF3, SLC30A1, SEMA6A, NR4A2, ATP1A2, TOX3, NOX1, ZNF22, NEDD9, PHF10, SLC25A5, S100A10, POSTN, LGR5,
ARHGAP29, HSD17B2, UGT2B17, UBE2A, GJA1, NCAN, ZNF165, MBD2, TCIM, CP, PID1, ITM2C, CASP2, TMSB15A, HEPH, PNN, TARDBP, AP3S1, METRN, TMT1A, EFNA1, GSTM3, FZD5, LMO3, DAXX,
ENPP4, HMGB3, SPP1, MXRA5, DEFA5, CHN2, SERPINI1, SCRG1, CLCA1, SLC4A4, PLS1, MGP, ABCA8, REG1A, IMPA2, FUT1, MOB4, KHDRBS3
